Organism: Homo sapiens
Source: Enrichr library LINCS L1000 CRISPR KO Consensus Sigs
Set type: genes differentially expressed after knockdown, knockout, mutation or overexpression of the named gene
Resource: https://maayanlab.cloud/sigcom-lincs/#/Download

Up-regulated or higher (244):
CXCL12 PDGFC EMX2 UBE2C FGFR4 IL32 S100A10 CD58 GBP1 MELK ICMT CDC20 ELANE PRSS23 RIPK4 TPD52L1 THBS2 KDELR3 FBXO34 EMILIN1 ABCC5 HSD17B12 PENK MAGED1 PARP2
GAL TMBIM1 TRIP6 SMC4 NELL2 MYL12A ADAM19 ACTA2 SEC24D KDM5D GALNT3 ESR1 PDZD2 PID1 SORBS3 CEACAM6 COXFA4L2 RBP1 PPP1R12A PTGIS LUM CCL2 ADA2 IFITM1 NCKAP1
OLFML3 MUC16 TFRC STK26 LBR GAS6 SLC2A10 DHRS7 TSPAN6 TUBB6 FKBP14 PDLIM1 LIF TNS1 BMP7 CD151 IGFBP3 USP9Y EPCAM PLEKHF2 EIF1AY LSM5 CFH GMFB SMS
ANP32E SFRP4 TMEM176B IGFBP4 TPM4 SPATS2L LEPR NKG7 RGS4 IGFBP2 OLFML1 RBM3 SLC2A5 CLDN7 WIF1 LGALS4 AMDHD2 TBC1D2B LGALS3 APMAP OLFML2A CASP7 MEOX2 COL3A1 GRB10
RAMP1 TMEM176A SMAD3 C7 PFDN4 CSRP1 ABCA5 CYP1A1 PRR15L EPN2 CXCL6 ABHD4 ESM1 RGL1 KCTD12 RCAN2 SMTN DPYSL3 LYPD1 MAGEH1 SLC26A2 CXCL1 NOS3 GPNMB RBBP7
ZBTB35 MMP19 TMPRSS2 NPR3 CLDN4 TCF21 FBP1 WT1 OBSL1 CENPU GALNT12 CCN2 SERPINB2 SLC17A3 WEE1 VBP1 TRH CST7 NCF4 LY75 EPYC CDH1 CCNG1 TRIM22 BZW2
NOTCH2 POLE2 CYP1B1 COX7A1 ALDH1A2 AGR2 ZFPM2 MICALL1 PRDX4 S100A8 ANXA6 TIMP3 TP53I3 QPRT ELF4 AOC1 FABP7 RPS27L ACTA1 ACAT1 STEAP3 PNKP SPINT2 NUSAP1 USP1
RPS4Y1 GPX3 VANGL1 RAB11FIP1 SLC25A24 GATA6 SLC24A3 FEZ2 PRTN3 POLG2 RNASE1 PAPSS2 COL6A3 FAR2 SPAG4 IL13RA1 RFTN1 PPIE PLAT ACAT2 COL1A1 ENG SLC37A4 DENND1B ETFA
CRELD2 TENT5A ALAS2 TARP IFITM3 THBS1 MFAP5 APOE ANPEP TSPAN13 CIT CD9 THOC7 MYH2 BAZ1A SUCO SEC23A DCN STC2 PDLIM2 DSTN TPM1 CGRRF1 HDAC2 EMP1
YKT6 ME1 DDX3Y SAMSN1 PSTPIP2 KCNK1 ADGRG2 CDKN3 FPGS FILIP1L TAGLN CDH2 GALC SCG2 ACTC1 MMP9 PSMA4 CA12 PLBD1

Down-regulated or lower (248):
A2M, ABCC3, ABHD3, ABLIM1, ACAA1, ACOX3, ADGRA3, ADGRE5, ADGRG1, AGPAT5, AKR1B1, AKR1B10, AKR1C1, AKR1C2, AKR1C3, ALDOA, AQP3, ARAP2, ARHGAP32, ARHGEF18, ARHGEF7, ASPH, ATP5F1B, ATP6V0E2, ATP6V1A,
BAD, BCL7A, BPHL, BST2, CAMK2N1, CAST, CD44, CD93, CDC25B, CDCA4, CDK19, CEBPB, CERK, CHI3L2, CHMP4A, CHSY1, CIAPIN1, CIB1, CLGN, COG2, COL15A1, COL4A5, COQ9, CPD, CPE,
CREG1, CRKL, CSGALNACT1, CUTA, CXCL14, CXCL2, CYP24A1, CYP26B1, DACH1, DDX10, DENND1A, DNAJA1, DNAJC12, DUSP22, EDNRB, EEF1D, ENOPH1, F5, FBXO2, FCGBP, FGB, FGFR3, FOS, FOXO4, FTH1,
FYB1, G3BP1, GLRX, GNAS, GNG11, GOLT1B, GPRC5B, GPX2, GRB7, GRPEL1, GRWD1, GSDME, HBP1, HERPUD1, HEY1, HK1, HLA-DMB, HLA-DQA1, HLA-DRA, HMG20B, HMGA1, HPCAL1, HSD17B11, HSPBAP1, HSPH1,
ID1, IFI44L, IFI6, INSR, IRS2, ISG15, ITGA6, ITGB1BP1, ITGB4, ITPKB, ITPR2, KCNJ15, KLHL24, KRT7, LAP3, LDLRAD4, LHPP, LIMCH1, LITAF, LMO3, LMO4, LPAR1, LRP4, LYPLA1, MKNK2,
MMD, MT1E, MT1X, MTERF3, MTUS1, MX2, MXI1, MYCBP2, MYCN, MZB1, NAA40, NDRG1, NEBL, NFIB, NGRN, NINJ1, NMU, NOSIP, NPEPL1, NQO2, NR4A2, NRIP1, NTRK2, NUDT15, OLFM1,
OPHN1, PBX3, PCDH9, PDE8A, PDGFA, PEG10, PGGHG, PHYH, PIH1D1, PIK3C3, PIP, PIP4K2A, PLEKHB1, PLXNC1, PLXND1, PPARGC1A, PPIF, PPP2R5A, PROM1, PRPF4, PSD3, PTCH1, PTPRM, PUF60, QDPR,
R3HDM4, RAB38, RELN, RIN2, RPA3, RRAGD, RTN3, S100P, SAFB2, SAT1, SCD5, SCGB1D2, SCPEP1, SDC1, SELENOP, SEMA6A, SERPINA1, SERPINA3, SERPINB4, SGCE, SHB, SIK1, SLC23A2, SLC25A46, SLC38A2,
SLIT2, SMAD1, SMC1A, SMC3, SNCAIP, SNRK, SOX9, SPINK4, SSBP2, ST18, STIP1, STK39, SV2B, TBX3, TCIM, TECPR2, TESK1, TF, TFPI2, THEMIS2, TIAM1, TIMM13, TMEM45A, TMX2, TNC,
TNFSF10, TOB1, TOX3, TP63, TRAPPC2L, TRIM2, TRIM29, TRIM8, TRMT112, TRPS1, TUBB2A, UBAP2, UPP1, USP10, VCAN, VSNL1, WFS1, ZBTB18, ZDHHC6, ZEB1, ZMIZ1, ZNF331, ZNF706

Gene list: HDAC1-SHRNA5
